BRD-K01734019
Homo sapiens, Harmonizome dataset LINCS L1000 CMAP Chemical Perturbation Consensus Signatures

Set type: small molecule perturbation
Association: gene-small molecule associations by differential expression of gene following small molecule perturbation
Measurement: gene expression by L1000 assay

Increased expression (243):
PCP4, LSM7, H2BC12, SNRPF, ST6GALNAC2, ATOX1, IFI6, TRPV5, ZMAT5, HPSE2, LIPG, SNRNP40, KCNJ15, UQCR11, ASMTL, FLRT3, F2RL2, PAX8, IFIT1, IRF9, SLIRP, MMP1, JCHAIN, SPINK4, CNR2,
LST1, GATA2, FLT3, MRPS15, SCGB1D1, CARTPT, HERC6, LYRM4, CFAP70, SAP18, CDH3, GATA3, RALY, CORO1A, DUOX2, SLC17A3, SCN10A, COX6A1, CASP1, RAB8B, PACC1, HRH2, ATP5ME, TRPC3, LATS1,
UCHL3, PFDN4, ISG15, RPL26L1, PTTG1, AMOT, RYR1, CCDC28B, UTP20, IGSF1, CNGB3, MCAM, C2CD2, PCSK2, RPA3, CUL5, ZNF345, CCL24, NUTF2, MRPL22, IKZF4, NRIP2, KCNE4, SH2D3C, RNLS,
KLHL29, FLI1, IFI44L, COX6B1, NHP2, TBC1D29P, CD79B, UQCR10, UROS, IL33R, GPER1, RPL36, PXMP2, KIT, BIN2, RGS5, SSR2, PTPRCAP, TMEM258, SNRPD2, INCENP, MMP27, PTPRN2, PROS1, ENTPD1,
COPE, TRMT112, RTN2, LAG3, HSPA2, SCAND1, DNASE1L3, ELOB, NDUFB7, NDUFA7, CD79A, CD7, RALGPS2, PLAT, NRBP1, PHGDH, GRM6, POM121L2, IFITM1, CCL21, MRAP, SLC17A1, PRSS23, PGF, MAL,
APAF1, LYN, COX17, USPL1, BBOX1, ABI3BP, IFIT5, NEFM, HLA-F-AS1, VTI1B, EIF2B2, PSTPIP1, PTPRM, MEG3, IFI27, MRPL40, SCNM1, XAF1, GID8, NDUFB1, CXCL14, CD48, PEF1, LOC100130331, CHD2,
CIT, GBA3, TRPC6, UBE2S, CD320, KRT6B, CLEC1A, LY86, MX1, LSM14A, C1orf54, IL12RB1, SPRR1A, IL24, ARMC9, PSMB3, SAMSN1, H2BC3, EMC9, TIMM13, CDC14A, FBN2, ULBP1, MXRA7, BANK1,
PI3, XPNPEP2, VPS11, TNFSF10, GZMM, MRPL12, KLF12, HSD17B8, SLC45A2, MPG, ATG10, MYL6B, CADM3, LDAF1, FOS, DIABLO, CRABP2, STAB1, LCP2, SPRR1B, RTF2, LSM4, TRIM48, NT5C3A, COL4A3,
SPRR3, TNFRSF10D, RHCG, LYL1, RPL38, MRPS11, RBKS, STUB1, RPS14P3, EGFR, SLC7A9, LINC00652, LGALS1, HMHB1, RANBP17, RBBP8, BCCIP, LSM2, KIR3DL3, CD19, MMP3, RGS9, MYF5, NAT8B, CLU,
SPRY2, GSK3B, PIBF1, FGL2, NCF4, CPNE1, FOXF1, CENPX, CDKN3, CD22, ARMCX1, PAMR1, GPR18, OR7C2, SELE, EAF2, OR7E24, DCHS1

Decreased expression (235):
RPL41 PGAP1 RPL31 RPL23A OBSL1 OR7E14P CEP68 PLXNA3 AGFG1 CYB5R2 RPS4X CHST3 RPL30 RPS23 RPLP0 RPS27 NFATC2IP RGP1 PLEKHA6 TMEM127 ZBED5 BCLAF1 UPF3B MEPE VPS54
ANKH FEZ2 PANK2 CCNT2 DMP1 TTC3 RBM4 RPS18 EFNB3 PEX26 MIEF1 ING2 AACS CLCC1 CES1 TMEM131 CASP6 ATAD2B UPK1B PLCL2 ZNF764 MNS1 CNMD SRF IRS1
CSGALNACT1 ATAT1 SLC29A1 OGFOD2 R3HDM1 ROPN1B EFCAB14 DGKA MYO5C PLEKHS1 ITGA10 TBC1D8 MTMR1 IBTK NDUFS2 S100A3 FKBP10 GCNT3 SEC24B MAN2C1 RPS13 PHKB PLCB2 MLH1 MSL1
CHST1 ZNF235 PDXDC1 GAL3ST4 B4GALT4 BTN3A3 CTDSP2 OPLAH ALMS1 SETD4 ERCC3 DENND4B SIN3B GABBR1 PAX9 ZBTB40 HP SPTBN2 RUSF1 PAQR4 RTF1 TCF12 DPYSL3 TLK1 LRRC8E
ABCG1 RPS15 DDX46 SCMH1 ACTR3B KDELR3 RFWD3 HGD SHTN1 SLC30A9 FBXO41 SPAG1 OR7A10 SLC30A10 HERC2 DUSP4 IMMT SRPK1 CACNA1I WDR33 OR7A17 RPL32 STARD7 HSP90B2P BTN2A1
MINK1 RPS11 DENND4C SNX13 ZDHHC8BP KLK11 STEAP3 PCDHA9 BUB1B GPR161 POLR3E GEMIN4 PGK1 UBE2E3 UBA5 RANBP2 GPRC5B TNFAIP1 SERINC5 HNRNPDL PSMD5 GRB14 EFS SMAD6 CTPS1
MDN1 CYP4F3 ZBTB3 ASPHD1 TCFL5 SGSM2 EEF1AKMT3 LMO1 ELK4 TRIP12 INF2 RUFY1 MFSD6 RAB17 PER2 ALX3 RNF121 IVNS1ABP SYNE2 RPL7A CBR4 ZNF672 TTC19 TERF2 PPP1R1A
CLK2 GFOD3P TYW2 TATDN2 PLEKHA1 PEX1 ITGB5 CLN3 GABRA5 CCS APOD NOS3 TBC1D1 SPG11 TMPRSS4 PMS1 TWIST1 NEIL1 CUL4B IFT70A ZBBX TMC5 MBTPS1 ARHGEF10L DOP1A
HOXB13 CCDC134 YJU2B HNRNPA2B1 MTNAP1 CTSZ PTPRR RPL17 ALDH5A1 ABCF3 MLYCD CDK5RAP3 CKAP4 GRAMD1B RPL21 APBA2 MED14 MRFAP1L1 LRRC47 ZNF767P TUG1 ZC3H11A PLA2G12A CLEC16A NAT10
QTRT2 ZFP69B TRAPPC11 FAM168B RIPOR1 COMP TSPAN8 RASAL2 SLC20A1 WNT10B
